Organism: Homo sapiens
Source: Enrichr library LINCS L1000 Chem Pert
Set type: genes differentially expressed after treatment with a drug or compound
Resource: https://clue.io/

Up-regulated or higher (109):
- AAGAB (alpha and gamma adaptin binding protein)
- ABCA5 (ATP binding cassette subfamily A member 5)
- ADD3 (adducin 3)
- ADRA1A (adrenoceptor alpha 1A)
- AGO2 (argonaute RISC catalytic component 2)
- ALDOB (aldolase, fructose-bisphosphate B)
- ANK2 (ankyrin 2)
- ANKRD36BP2 (ankyrin repeat domain 36B pseudogene 2)
- AP2S1 (adaptor related protein complex 2 subunit sigma 1)
- APEH (acylaminoacyl-peptide hydrolase)
- ARHGAP28 (Rho GTPase activating protein 28)
- ARHGAP33 (Rho GTPase activating protein 33)
- ARHGAP35 (Rho GTPase activating protein 35)
- ARHGEF6 (Rac/Cdc42 guanine nucleotide exchange factor 6)
- ASMTL (acetylserotonin O-methyltransferase like)
- ATG4B (autophagy related 4B cysteine peptidase)
- ATP2A3 (ATPase sarcoplasmic/endoplasmic reticulum Ca2+ transporting 3)
- AURKA (aurora kinase A)
- BBS4 (Bardet-Biedl syndrome 4)
- BCL6 (BCL6 transcription repressor)
- BTN2A2 (butyrophilin subfamily 2 member A2)
- C1QA (complement C1q A chain)
- C1QB (complement C1q B chain)
- C5 (complement C5)
- CA4 (carbonic anhydrase 4)
- CACNB2 (calcium voltage-gated channel auxiliary subunit beta 2)
- CAPZA2 (capping actin protein of muscle Z-line subunit alpha 2)
- CCKBR (cholecystokinin B receptor)
- CCL5 (C-C motif chemokine ligand 5)
- CD44 (CD44 molecule (IN blood group))
- CD84 (CD84 molecule)
- CENPC (centromere protein C)
- CEP104 (centrosomal protein 104)
- CFH (complement factor H)
- CHD5 (chromodomain helicase DNA binding protein 5)
- CLEC16A (C-type lectin domain containing 16A)
- COPZ2 (coat protein complex I subunit zeta 2)
- CORIN (corin, serine peptidase)
- CPNE6 (copine 6)
- CTF1 (cardiotrophin 1)
- CTRB2 (chymotrypsinogen B2)
- DAP (death associated protein)
- DICER1 (dicer 1, ribonuclease III)
- DLGAP2 (DLG associated protein 2)
- DNAAF2 (dynein axonemal assembly factor 2)
- DOCK6 (dedicator of cytokinesis 6)
- DPM2 (dolichyl-phosphate mannosyltransferase subunit 2, regulatory)
- DR1 (down-regulator of transcription 1)
- EED (embryonic ectoderm development)
- ELAC2 (elaC ribonuclease Z 2)
- ELF5 (E74 like ETS transcription factor 5)
- EML3 (EMAP like 3)
- EN1 (engrailed homeobox 1)
- EPB41L3 (erythrocyte membrane protein band 4.1 like 3)
- ERVMER34-1 (endogenous retrovirus group MER34 member 1, envelope)
- GAPDH (glyceraldehyde-3-phosphate dehydrogenase)
- GOLPH3 (golgi phosphoprotein 3)
- GPATCH3 (G-patch domain containing 3)
- GPR22 (G protein-coupled receptor 22)
- GPR37 (G protein-coupled receptor 37)
- GRID2 (glutamate ionotropic receptor delta type subunit 2)
- GUF1 (GTP binding elongation factor GUF1)
- HDAC6 (histone deacetylase 6)
- HEMK1 (HemK methyltransferase 1, mitochondrial release factors N(5)-glutamine)
- HFE (homeostatic iron regulator)
- HNF4G (hepatocyte nuclear factor 4 gamma)
- HSP90B1 (heat shock protein 90 beta family member 1)
- HSPH1 (heat shock protein family H (Hsp110) member 1)
- IGFBP1 (insulin like growth factor binding protein 1)
- IGLV6-57 (immunoglobulin lambda variable 6-57)
- INHBE (inhibin subunit beta E)
- IPO13 (importin 13)
- ITGA2B (integrin subunit alpha 2b)
- ITGA5 (integrin subunit alpha 5)
- ITGA6 (integrin subunit alpha 6)
- JPT2 (Jupiter microtubule associated homolog 2)
- KANSL2 (KAT8 regulatory NSL complex subunit 2)
- KCNF1 (potassium voltage-gated channel modifier subfamily F member 1)
- KCNK5 (potassium two pore domain channel subfamily K member 5)
- KLHL21 (kelch like family member 21)
- MATCAP2 (microtubule associated tyrosine carboxypeptidase 2)
- MBNL1 (muscleblind like splicing regulator 1)
- MLNR (motilin receptor)
- NRBP1 (nuclear receptor binding protein 1)
- NREP (neuronal regeneration related protein)
- NRG1 (neuregulin 1)
- OTOF (otoferlin)
- PAGR1 (PAXIP1 associated glutamate rich protein 1)
- PHGDH (phosphoglycerate dehydrogenase)
- POLG2 (DNA polymerase gamma 2, accessory subunit)
- PPCDC (phosphopantothenoylcysteine decarboxylase)
- PTK2B (protein tyrosine kinase 2 beta)
- PTPN21 (protein tyrosine phosphatase non-receptor type 21)
- RBM15B (RNA binding motif protein 15B)
- RBMS1 (RNA binding motif single stranded interacting protein 1)
- RGS10 (regulator of G protein signaling 10)
- SLC27A3 (solute carrier family 27 member 3)
- SNCA (synuclein alpha)
- SPINK2 (serine peptidase inhibitor Kazal type 2)
- STUM (stum, mechanosensory transduction mediator homolog)
- TCP10L3 (t-complex 10 like 3 (pseudogene))
- TRMT5 (tRNA methyltransferase 5)
- UBE2C (ubiquitin conjugating enzyme E2 C)
- UBE3B (ubiquitin protein ligase E3B)
- VIPAS39 (VPS33B interacting protein, apical-basolateral polarity regulator, spe-39 homolog)
- ZNF10 (zinc finger protein 10)
- ZNF586 (zinc finger protein 586)
- ZZEF1 (zinc finger ZZ-type and EF-hand domain containing 1)
- ZZZ3 (zinc finger ZZ-type containing 3)

Down-regulated or lower (73):
- AASDHPPT (aminoadipate-semialdehyde dehydrogenase-phosphopantetheinyl transferase)
- ABCF2 (ATP binding cassette subfamily F member 2)
- ACO2 (aconitase 2)
- ACSL3 (acyl-CoA synthetase long chain family member 3)
- ADAM28 (ADAM metallopeptidase domain 28)
- AGPAT1 (1-acylglycerol-3-phosphate O-acyltransferase 1)
- ALDH9A1 (aldehyde dehydrogenase 9 family member A1)
- ALDOA (aldolase, fructose-bisphosphate A)
- AP3S2 (adaptor related protein complex 3 subunit sigma 2)
- APMAP (adipocyte plasma membrane associated protein)
- APOBEC3G (apolipoprotein B mRNA editing enzyme catalytic subunit 3G)
- ATP6V1C1 (ATPase H+ transporting V1 subunit C1)
- BAX (BCL2 associated X, apoptosis regulator)
- CACYBP (calcyclin binding protein)
- CALM1 (calmodulin 1)
- CAPRIN2 (caprin family member 2)
- CD14 (CD14 molecule)
- CDC14B (cell division cycle 14B)
- CDKN2A (cyclin dependent kinase inhibitor 2A)
- CHCHD7 (coiled-coil-helix-coiled-coil-helix domain containing 7)
- CLEC1B (C-type lectin domain family 1 member B)
- COL1A1 (collagen type I alpha 1 chain)
- COPB2 (coat protein complex I subunit beta 2)
- CR2 (complement C3d receptor 2)
- CREB1 (cAMP responsive element binding protein 1)
- CRISP1 (cysteine rich secretory protein 1)
- CRYZ (crystallin zeta)
- CYFIP2 (cytoplasmic FMR1 interacting protein 2)
- CYP4F3 (cytochrome P450 family 4 subfamily F member 3)
- CYTL1 (cytokine like 1)
- DAAM2 (dishevelled associated activator of morphogenesis 2)
- DHX9 (DExH-box helicase 9)
- DOP1A (DOP1 leucine zipper like protein A)
- EEA1 (early endosome antigen 1)
- ELAC2 (elaC ribonuclease Z 2)
- EVA1B (eva-1 homolog B)
- FGF2 (fibroblast growth factor 2)
- FRMPD4 (FERM and PDZ domain containing 4)
- FXR1 (FMR1 autosomal homolog 1)
- GFPT1 (glutamine--fructose-6-phosphate transaminase 1)
- GINS2 (GINS complex subunit 2)
- GRB10 (growth factor receptor bound protein 10)
- HLA-DRA (major histocompatibility complex, class II, DR alpha)
- ID2 (inhibitor of DNA binding 2)
- IGF1R (insulin like growth factor 1 receptor)
- IL1R2 (interleukin 1 receptor type 2)
- ITGAE (integrin subunit alpha E)
- ITGB4 (integrin subunit beta 4)
- ITGBL1 (integrin subunit beta like 1)
- KHK (ketohexokinase)
- MAGI1 (membrane associated guanylate kinase, WW and PDZ domain containing 1)
- NOP14-AS1 (NOP14 antisense RNA 1)
- NSG1 (neuronal vesicle trafficking associated 1)
- PGRMC1 (progesterone receptor membrane component 1)
- PIN1 (peptidylprolyl cis/trans isomerase, NIMA-interacting 1)
- PPP4C (protein phosphatase 4 catalytic subunit)
- PRKACA (protein kinase cAMP-activated catalytic subunit alpha)
- RAI14 (retinoic acid induced 14)
- SCAND1 (SCAN domain containing 1)
- SKP1 (S-phase kinase associated protein 1)
- SLC35F2 (solute carrier family 35 member F2)
- SRC (SRC proto-oncogene, non-receptor tyrosine kinase)
- STAMBP (STAM binding protein)
- STK10 (serine/threonine kinase 10)
- TMEM230 (transmembrane protein 230)
- TPD52L2 (TPD52 like 2)
- TXNL4B (thioredoxin like 4B)
- ZMYM2 (zinc finger MYM-type containing 2)
- ZNF79 (zinc finger protein 79)
- ZNF821 (zinc finger protein 821)
- ZNF83 (zinc finger protein 83)
- ZSCAN18 (zinc finger and SCAN domain containing 18)
- ZSCAN2 (zinc finger and SCAN domain containing 2)

Set: CPC012 NEU 24H-BRD-K03736784-10.0
